Gene list: BRD-A60245366_AS-601245_MDAMB231_3_h_1.11_um
Species: Homo sapiens
Database: Harmonizome dataset LINCS L1000 CMAP Signatures of Differentially Expressed Genes for Small Molecules
Set type: small molecule perturbation
Association: gene-small molecule associations by differential expression of gene following small molecule perturbation
Measurement: gene expression by L1000 assay

Increased expression (38):
- IER3 (immediate early response 3)
- MATN2 (matrilin 2)
- CCL5 (C-C motif chemokine ligand 5)
- TPSB2 (tryptase beta 2)
- CXCL8 (C-X-C motif chemokine ligand 8)
- KRT14 (keratin 14)
- RNASE1 (ribonuclease A family member 1, pancreatic)
- KRT6A (keratin 6A)
- PCK1 (phosphoenolpyruvate carboxykinase 1)
- CXCL13 (C-X-C motif chemokine ligand 13)
- KRT17 (keratin 17)
- DUSP6 (dual specificity phosphatase 6)
- LTB (lymphotoxin beta)
- CD14 (CD14 molecule)
- C1orf115 (chromosome 1 open reading frame 115)
- PRSS21 (serine protease 21)
- 1060P11.3
- GRWD1 (glutamate rich WD repeat containing 1)
- A2M (alpha-2-macroglobulin)
- DNAJC12 (DnaJ heat shock protein family (Hsp40) member C12)
- TCF7L2 (transcription factor 7 like 2)
- RGS2 (regulator of G protein signaling 2)
- LAMA3 (laminin subunit alpha 3)
- ARPP19 (cAMP regulated phosphoprotein 19)
- CD36 (CD36 molecule (CD36 blood group))
- SLC39A14 (solute carrier family 39 member 14)
- TSC22D1 (TSC22 domain family member 1)
- ZNF91 (zinc finger protein 91)
- LGALS3BP (galectin 3 binding protein)
- SELENBP1 (selenium binding protein 1)
- CXCL10 (C-X-C motif chemokine ligand 10)
- TPSAB1 (tryptase alpha/beta 1)
- CCT2 (chaperonin containing TCP1 subunit 2)
- LPL (lipoprotein lipase)
- CA1 (carbonic anhydrase 1)
- SST (somatostatin)
- TSPAN13 (tetraspanin 13)
- SFN (stratifin)

Decreased expression (40):
ACTA2, AGR2, ARMCX1, BHLHE41, CBR3, CCNF, CDH11, CDKN1B, CNOT4, COL14A1, CPE, DHRS2, DMTF1, DUSP4, FABP5, FST, GSPT2, GSTZ1, HOXA10, ID2, IGF2BP3, ITGBL1, JAG1, KCNMA1, KRCC1,
KRT19, MGLL, MMP3, NRCAM, NT5E, NUP62, PLAC8, RPS11, SATB1, SFRP4, SMAD3, SPP1, SRSF6, TCF4, TSPYL5
